CPC014 VCAP 24H-ei-195-10.0
Homo sapiens, Enrichr library LINCS L1000 Chem Pert

Set type: genes differentially expressed after treatment with a drug or compound
Resource: https://clue.io/

Up-regulated or higher (140):
AASS, ABCA5, ACTL7A, ADAMTS8, ADCY9, ADCYAP1, ADRA2A, AKR1C2, AKT1, ALOX5AP, ANGPT2, APEH, ARHGAP28, ARHGAP33, ARHGEF18, ARHGEF3, ASAP2, ASIC2, ATP11B, ATP2C1, ATP5MJ, ATP8A2, ATRAID, BLCAP, BMP7,
C11orf71, C2CD3, CA12, CACNG4, CACNG5, CAPN10, CAPRIN1, CASKIN2, CASP6, CAV1, CCDC144A, CCDC59, CCDC6, CDC14A, CDHR1, CDKN2D, CEP72, CEP85, CEP97, CETN1, CFH, CHRM5, CLOCK, CRYZ, DARS1,
DBH, DIMT1, DIO3, DNAI7, DNAJC6, DNMT3L, DPYSL4, DTNA, EDEM2, EDEM3, EGFR, EIF4EBP1, EIF4G3, ERLIN1, FGFR2, GGCX, GMNN, GNAT1, GPD2, GRM4, HAVCR1, HAX1, HBB, HLF, HNRNPA3,
HTR5A, ICA1, ID4, IDH3A, IER3IP1, IGHM, ITGB5, ITIH4, JPT2, KCNMA1, LILRB3, LMO4, LSM14A, MIA2, MNAT1, MPC2, NPHP4, NPRL3, NPY, NRL, NRP1, P2RY14, P2RY2, PDE4DIP, PKP3,
PLS1, PLSCR2, POLR3F, PPIL2, PPP1R14B, PRCP, PRX, PSORS1C2, PTGDR, PTPN13, PTPN22, QKI, RBCK1, REX1BD, SERPINA6, SERPINB13, SLC29A1, SNHG32, SNX6, SOS2, SRPK3, STK10, STK4, TALDO1, TANC2,
TBKBP1, TCF12, TEP1, TLK2, TM9SF1, TMEM106C, TNFRSF11B, TP53, UBE2J1, ULBP1, VEGFA, XBP1, YIPF1, ZFAND5, ZNF329

Down-regulated or lower (139):
HNRNPL PTK2 RXYLT1 APC2 COPB2 FGFR2 AGGF1 C19orf53 CMPK1 TRIB1 GRK3 DRD3 EXTL1 TPD52L2 ABCD1 SUGCT BCAT1 ALDH18A1 ATP5MJ PLXND1 PRKACA GABRR2 B4GALT1 TIMM17B RAI14
ADAMTS2 CCT3 FLNB GABRG2 CCHCR1 PGRMC1 FLJ11292 HLA-DRA ACTB MYL9 DUSP4 EED PSMG1 CAPNS1 BAIAP3 CLK4 NNT ILRUN GNPTAB ANKRD13C-DT MAPKAPK2 RRP8 CAPN2 KIFBP ADSL
FCER1G MTFR1 CHD9 FN3K HAUS6 C2CD2 CABIN1 BMP1 HAO2 ASGR2 SEC61A2 HROB DOK1 DOCK5 RECK RACK1 OPLAH CHST3 APOC4 ARL6IP1 GUCY1A2 PARM1 PTPRK ACSL5 TGFBR2
ARMC8 ANXA11 FPR1 HMBS CNOT4 GUCY1A1 GZMH SMNDC1 GOLPH3L CDC25A JMJD6 CYLC1 ATP6V1D DDX3X OGT NUP133 PSME1 LSR CLIC4 ADAM5 ERBB2 CBLB GATA3 AMD1 UBE3B
NT5DC2 SNCA SNTB2 DKC1 NGRN BRCA2 ADAMTS9 HGF PSME2 ARFGEF1 DHRS2 HPGDS ZMYM2 OXCT1 LHCGR ANKHD1 QTMAN BAD PAK4 TGM1 CD86 JADE2 BSPRY SHB GPRC5B
ANXA2 NIBAN1 TEDC2 CHST4 KDSR ANKRD36BP2 ASIC3 CDC42 ADPRM MACF1 CPNE3 BTN3A1 DICER1 CETN3
